Characterisation Changed G4-Stabilisation Phendc3 GSE126477 1
Mus musculus, Enrichr library RNAseq Automatic GEO Signatures Mouse

Study: GSE126477
Set type: genes differentially expressed between conditions of a GEO RNA-seq study

Up-regulated or higher (250):
Jun, Usp17le, Zswim8, Ptprz1, Fam81a, Tpbg, Alyreffm16, Eeig1, Nfatc2ip, Fst, Daam1, Atp2b4, Calcoco2, Cd55, Ly6a, Cryab, Tbc1d8, Eps8l2, Hs3st1, Galnt1, Crtac1, Mgat5, Alyreffm14, Slc1a1, Gpat3,
Msantd5f1, Myo1e, Mobp, Itgb4, Plk2, Abcb1b, Rnf7, Ankrd12, Mdm2, Prss35, Clock, Satb2, Ypel2, Star, Vezf1, Nol4l, Grin2a, Zscan4f, Sirpa, Gata3, Vnn1, Alyreffm17, Lpgat1, Amotl1, Kcnk2,
Eif1ad7, Bahd1, Rybp, Srgap3, Tcstv2b, Rcan1, Atp11a, Pls3, Zfp607b, Mdfic, St8sia1, Cdkn1b, Ca8, Sowahb, Rnf111, Stard8, Spic, Ino80d, Hesx1, Chst3, Rnf144b, Emx2, Cdc42ep3, Plekhm2, Zscan4e,
Pknox2, Tmem72, BC061212, Bmerb1, Synm, Gnal, Dppa3, Ephx1, Lrrc15, Crxos, Tef, Bicc1, Mgll, Atg16l2, D430041D05Rik, Hyal1, GM21293, Zfp365, Hdac7, Trp53inp1, Hs6st1, Rnf213, Lonrf1, Tdpoz4, Plekhg3,
Frmd6, Gm8050, Dusp16, Tlr2, Mme, Zscan4d, Arih2, Eogt, Gpr161, Btbd19, Slc4a8, Ddr2, Eif1ad6, Smarca2, Fbln5, Dok1, Ccn1, Patj, Alppl2, Usp46, Afap1, Mbp, AC133095.1, Bmi1, Fads6,
Brwd1, Hspb8, Fbxl20, Reep1, Gna13, Scn1b, Zbtb10, Zscan4c, C130074G19Rik, Rap2a, Slc25a20, Kirrel1, Myh13, Map3k20, Nes, Tbx3, Fam169b, Eif1ad10, Mmrn2, Nanog, Myo6, Mfge8, Gata2, Rb1, Foxo3,
Ablim1, Alyreffm15, Dcaf5, Ube2h, Fbxo15, Anxa8, Btg1, Obox4-ps28, Baat, Tek, Arl8a, Ptges, Arhgap42, Col11a1, Eif1ad8, Plpp3, Cd200, Pag1, Trpa1, Atosa, Parm1, Prdm14, Baz2b, Trim66, Sox21,
Vps54, Zc3hav1, Eif1ad3, Tns1, Pla2g4e, Bcl9l, Tmc7, Ass1, Kif5a, Ccl25, Aebp2, Apcdd1, Pid1, Septin8, Myof, Peli2, Alcam, Rnf169, Vopp1, Ccng1, Mybl1, Lpl, Ptpn14, Rab40c, Alyreffm13,
Col4a1, Sh3bp1, Fabp3, Usp48, Dnaaf9, AC140325.4, Lif, Abhd4, Rims1, Mllt10, Usp17lb, Rab11fip5, Sdc4, Aqp3, Ranbp17, Eif1ad14, Cpt1c, Pm20d1, Chd3, Slit2, Ccdc43, Ubxn2a, Zbtb44, Map4k5, Cdk19,
Elf3, Btg2, Mdm4, Ppp2r2c, Scube3, Spats2l, Meis2, Tdrp, Cald1, Rasgef1a, Hoxc13, Mtm1, Scn3b, Cdkn1a, Usp17la, Arap2, Jam2, Eif4a3l1, Klhl42, Drp2, Dstyk, Plagl1, Mok, Mier3, Frmd4a

Down-regulated or lower (250):
2610318N02Rik, 2610528J11Rik, Acer2, Acsl5, Adamts14, Adk, Akr1b1, Akr1b8, Aldh1a3, Aldh9a1, Aldoc, Angptl4, Anpep, Aplp1, Aprt, Atcay, Atp1a3, B3gnt7, Bcat2, Bkgd, Bmp4, Bnipl, Bst2, Bzw2, Calml4,
Cass4, Cavin1, Ccdc3, Ccdc62, Ccne1, Cdca7, Cdca7l, Cdk2ap1, Cdk6, Celf4, Chrna9, Clns1a, Cmss1, Coch, Crmp1, Crocc2, Cyp51, Cyria, Dapp1, Dbn1, Dcps, Dctpp1, Dhcr7, Dhodh, Dnmt3l,
Dppa4, Dpy30, Dtd1, Dusp6, E2f2, Ecsit, Eef1akmt1, Egln3, Eif1ax, Emb, Enpp2, Epcam, Epdr1, Epha1, Ephx2, Etv4, Exoc3l, Exosc3, Exosc7, Faap24, Fam169a, Fbln1, Fbxo17, Fdps, Fetub,
Fgf15, Fgf17, Fkbp10, Foxp1, Fzd7, Gap43, Gbp4, Gbx2, Gfm2, Gja1, Gldc, Glul, GM43738, Gm7488, Gm7984, Gngt2, Gpx2, Grhl2, H2-T24, H2az1, H3c11, Hmces, Hpdl, Hps3, Hs3st3b1,
Hsd17b14, Id1, Ifrd2, Igfbp4, Igsf8, Ina, Insc, Irf1, Irgm1, Isy1, Isyna1, Itgb7, Jph4, Kcnj3, Kirrel2, Klf10, Lck, Ldha, Lef1, Lefty1, Lgals3, Lratd1, Lrfn4, Lyar, Maco1,
Mael, Manba, Mest, Mid1ip1, Mkrn1, Mtcl3, Mthfd1l, Mymx, Myo1g, Myrf, Naprt, Nlrc4, Nme1, Nmral1, Nnt, Myc, Nos3, Notum, Nr0b1, Nsdhl, Nt5dc2, Ntn1, Nudt19, Nxph4, Odc1,
Optn, Parp16, Parp9, Pcbp4, Pclaf, Pcolce, Pcsk9, Pde9a, Pdk1, Pdzd4, Pecr, Phgdh, Phlda2, Pim3, Pipox, Pak1, Plcd1, Pnp, Pold2, Ppa1, Ppm1j, Prkn, Prps2, Prune2, Psma8,
Psmb10, Psme2, Qdpr, Qtman, Rangrf, Rigi, Ripply1, Robo4, Ruvbl1, S1pr2, Sdc1, Sephs2, Septin1, Sfxn1, Shmt2, Sigmar1, Simc1, Slc16a3, Slc1a3, Slc27a2, Slc3a2, Slc75a1, Slc7a5, Slc7a7, Slc9b2,
Smagp, Sned1, Snrpn, Socs2, Sox11, Sox12, Spn, Spred1, Spry1, Spry2, Spry4, Srm, Stmn2, Sulf1, Syce2, Tal1, Tcea3, Tcf15, Tgfb1, Tgfbi, Thop1, Timm21, Timm8a1, Tk1, Tkt,
Tmem39b, Tmsb4x, Tor3a, Trappc4, Trh, Trim2, Trim36, Tuba4a, Twf2, Urah, Utf1, Vash2, Vim, Vwa1, Xkr5, Yars2, Ybx3, Ydjc, Ywhaq, Zbp1, Zcchc3, Zfp423, Zfp532, Zmat4, Zp3
